Organism: Homo sapiens
Source: Enrichr library LINCS L1000 Chem Pert
Set type: genes differentially expressed after treatment with a drug or compound
Resource: https://clue.io/

Up-regulated or higher (30):
- BATF (basic leucine zipper ATF-like transcription factor)
- GAA (alpha glucosidase)
- ATP6AP2 (ATPase H+ transporting accessory protein 2)
- NALF2 (NALCN channel auxiliary factor 2)
- CRY2 (cryptochrome circadian regulator 2)
- RPAIN (RPA interacting protein)
- PRUNE1 (prune exopolyphosphatase 1)
- APOA1 (apolipoprotein A1)
- RECK (reversion inducing cysteine rich protein with kazal motifs)
- MELK (maternal embryonic leucine zipper kinase)
- PLEKHH3 (pleckstrin homology, MyTH4 and FERM domain containing H3)
- APBB2 (amyloid beta precursor protein binding family B member 2)
- RPN1 (ribophorin I)
- NOTCH1 (notch receptor 1)
- CDC40 (cell division cycle 40)
- TFDP1 (transcription factor Dp-1)
- NAXD (NAD(P)HX dehydratase)
- ADH5 (alcohol dehydrogenase 5 (class III), chi polypeptide)
- CHIC2 (cysteine rich hydrophobic domain 2)
- GPATCH3 (G-patch domain containing 3)
- CLDN18 (claudin 18)
- BAHD1 (bromo adjacent homology domain containing 1)
- DSG2 (desmoglein 2)
- CD80 (CD80 molecule)
- WSB1 (WD repeat and SOCS box containing 1)
- APAF1 (apoptotic peptidase activating factor 1)
- WASF3 (WASP family member 3)
- CRTC3 (CREB regulated transcription coactivator 3)
- ATP5MJ (ATP synthase membrane subunit j)
- HFE (homeostatic iron regulator)

Down-regulated or lower (19):
- CASP6 (caspase 6)
- BMP7 (bone morphogenetic protein 7)
- ALG8 (ALG8 alpha-1,3-glucosyltransferase)
- ITM2B (integral membrane protein 2B)
- NPM1 (nucleophosmin 1)
- ATF1 (activating transcription factor 1)
- HNRNPH3 (heterogeneous nuclear ribonucleoprotein H3)
- ECD (ecdysoneless cell cycle regulator)
- DLEC1 (DLEC1 cilia and flagella associated protein)
- HMOX1 (heme oxygenase 1)
- KIF18B (kinesin family member 18B)
- DCAF11 (DDB1 and CUL4 associated factor 11)
- ZNF821 (zinc finger protein 821)
- APOE (apolipoprotein E)
- NPM3 (nucleophosmin/nucleoplasmin 3)
- GAPDH (glyceraldehyde-3-phosphate dehydrogenase)
- PHKB (phosphorylase kinase regulatory subunit beta)
- BMAL1 (basic helix-loop-helix ARNT like 1)
- DYRK2 (dual specificity tyrosine phosphorylation regulated kinase 2)

Set: CPC006 PC3 6H-vx-680-10.0
